# AC-72-HZ80_0.1uM

Organism: Homo sapiens
Source: Harmonizome dataset NIBR DRUG-seq U2OS MoA Box Gene Expression Profiles
Set type: drug perturbation
Association: gene-drug perturbation associations by differential expression of gene following drug perturbation
Measurement: gene expression by RNA-seq

Dose=0.1uM, N-[5-(6-chloro-3-cyano-1-methyl-1H-indol-2-yl)-pyridin-3-ylmethyl]-ethanesulfonamide, Cytochrome P450 11B2 (Aldosterone Synthase) Inhibitors targeting CYP11B2 (Novartis, 58215635)

Increased expression (4):
PHPT1, RPL18, PSMB6, NAA38

Decreased expression (4):
- RPL11 (ribosomal protein L11)
- NFKBIA (NFKB inhibitor alpha)
- KLF6 (KLF transcription factor 6)
- JDP2 (Jun dimerization protein 2)

Link: https://pubchem.ncbi.nlm.nih.gov/compound/58215635
